Organism: Homo sapiens
Source: Harmonizome dataset LINCS L1000 CMAP CRISPR Knockout Consensus Signatures
Set type: gene perturbation
Association: gene-gene associations by differential expression of gene A following perturbation of gene B
Measurement: gene expression by L1000 assay

Increased expression (250):
COG7, ADO, CD9, KYNU, HTRA1, KRT19, MSMB, LCN2, STEAP1, TNFAIP3, INHBA, PHLDA2, LGALS3, MMP7, CXCL8, S100A10, NEU1, DIPK1A, GSDME, LYN, TIMM22, SERPINE2, DSP, TARP, LTF,
YPEL5, PRKCA, SLPI, CYP1B1, MICAL2, CEMIP, RNF167, HACD1, TMEM158, KRT7, RAP2A, IPO13, GALNT3, LITAF, PROM1, ARHGAP22, MAMLD1, ABCC4, TAX1BP3, CLDN7, LPXN, NUDT9, P3H2, OPN3, XYLT1,
CXCL5, RADX, RAMP1, FOXC1, ELP5, PTN, INAVA, NPY, PPP4C, KLRC3, NPIPB3, CLEC11A, STAT4, IGLL1, DHRS2, TSPO, GABRP, BPHL, LINC00623, MAL, RALA, TRAF4, PITPNC1, PSCA, ATP6V1D,
TSPOAP1, THBS2, ADD3, PENK, ACP3, QPCT, SC5D, GALNT1, PFKP, TSPAN8, CAPG, MAP9, NPC2, ME1, PXDN, EYA2, ANXA6, COL9A2, CARHSP1, SERPINB2, CD7, BAX, LAMB1, IFT27, CCNA1,
ENC1, SERINC5, BASP1, TNFAIP2, PDE4DIP, SNHG32, CREM, SPINK1, VCAN, SOCS2, BPGM, CLGN, CES1, LPAR6, KRT8, ADA, DDX3Y, GALE, NVL, NR1H2, IKBKE, DEF8, ABCC3, CIB1, KLK2,
CDKN1A, GPX3, CYP24A1, MBL2, KLK3, MUC5AC, NELL2, VEGFA, SOX10, KDELR3, ATP13A3, BTG1, SUGCT, RABAC1, NID2, COL11A1, NPEPL1, KMO, SFRP4, CSTB, SLAMF7, AMIGO2, PYCARD, FST, PLAU,
IDI1, ARPC1B, TFF1, TFPI2, PDGFRA, S100A8, PRKD1, XPNPEP1, FAM114A1, STK38, CCK, GPNMB, RAB5IF, CXCL3, TGM2, TMPRSS2, ITGAV, UCHL3, CPSF4, NKX2-2, IL7R, CTNND1, CXCL1, ELF3, SPINT2,
CSRP1, FXYD2, CDKN1C, NDRG1, ST14, FTH1, GLIPR1, BIK, PTK2B, UGGT2, CD74, TARBP1, CD8A, PIK3CA, DOCK4, MRPS10, VGLL4, VAMP8, IER3, ARHGEF18, RDH11, CCNB1IP1, ARL4C, RAB33A, ADAMTS1,
TNIP1, AKT3, TRIM13, FN1, ARMCX6, GADD45A, CD46, ADAM10, ARL8B, WASF1, PGM3, ELF4, RAB29, G6PD, CAPN1, CSF2RA, SINHCAF, IL1RAP, CTSD, GATA6, VPREB1, CDH1, PSME4, SLC44A4, ARMCX1,
CREB3L1, CUL2, MUC5B, NR0B1, GNAI1, RAP1B, SPINT1, TMEM255A, CPM, GRSF1, SPTSSA, CYB561D2, NBL1, MAPKBP1, GABARAPL1, PEG3, PARP8, TST, EVI5, HMGN4, MTCH1, HLA-A, NPTX2, TPST1, PALLD

Decreased expression (250):
CXCL14, LSM5, CLU, CD93, VWF, MTUS1, NFATC3, AQP1, FGFR1, HSPB1, SSBP2, HBB, SELENOP, C1QA, NTRK2, DCLK1, C1QB, DNAJA3, RNASE1, ACKR3, IFIT1, ALDH1A1, STOM, PRDX2, SLC16A1,
LYZ, CD163, PLTP, MSX1, IFI27, TXLNA, MECOM, LMO3, IFI44L, CCN2, F13A1, OPHN1, RGS5, CXCR4, ADIRF, SYBU, RHOB, SERPINA1, SPARCL1, MX2, OAS3, NRN1, SCGB2A2, HOXB6, SEC14L1,
MEOX2, TYMS, LMO2, MX1, PCOLCE, FZD6, CD320, CYP4B1, MGP, MT1E, ESR1, TSPAN7, CA2, HOXB7, PLA1A, GIMAP4, SPRY1, COL18A1, CFH, QDPR, SCGB1D2, AGTR1, IFI44, CDH5, CHSY1,
NNMT, DYNLL1, DKK3, IL13RA2, TRIM22, NEBL, GATM, IFIT3, CFD, EMCN, INSR, TMSB15A, APOLD1, CX3CL1, SCD5, KLF7, CLEC2B, OAS2, BTBD3, CFI, TFDP1, ARHGAP29, ENPP2, CTSG, MOXD1,
BST2, TWIST1, MT1H, SDC3, CAV1, CPA3, PRKDC, CDC42EP4, JADE1, BMX, DACH1, XK, EVA1B, NFIB, CCL19, PBX1, ANOS1, PCLAF, FGFR2, RASA4, LAMA4, CLIC5, SERPING1, COL2A1, FOXF1,
RSAD2, COX7B, TUBB2B, SRGN, GJA1, KRT1, CEACAM5, CYP1A2, GRIA2, MT1G, NR3C1, KCNJ2, ITIH5, MS4A4A, CASP2, HELLS, SETBP1, DOCK9, KIF20A, NEDD9, HOXB2, GIMAP6, GPM6B, MTHFD1, KPNB1,
RNF38, SRSF1, C1R, CDK2, CAVIN2, IFI6, SELP, FOLR2, SLC39A8, BRCA1, RCAN1, CPB1, KANK1, GAA, AHNAK2, MSN, CYP2B6, CCNA2, GRK5, RBBP8, PTCH1, ADGRF5, NDC80, PDK3, CNN3,
GAB2, CST3, PRRX1, PRKD2, MANSC1, CD209, STAG1, SLC19A1, F2R, SPRR1B, GBP1, ENTPD1, HEATR1, BAG1, DDX21, HHEX, IFITM1, NETO2, CDK5R1, P2RY14, CANX, C1orf56, B3GNT1, NES, ERAP1,
TCF12, EXPH5, BEX1, TERF2, PSAT1, SIAH2, TAF9B, ADRA2A, A2M, MAB21L2, SPC25, TCTN2, ACKR1, EGLN3, POLA1, LOXL1, WDFY3, RELN, NME1, CFLAR, CD36, MT1X, WDR7, LYVE1, TYROBP,
ZNF552, PLS3, FCGR2A, PSMD11, NCAPG, DUT, TMEM176B, CPE, ATP1A2, CBX1, CEACAM1, TPGS2, C2CD5, NAV2, COL3A1, VSIG4, XAF1, ZEB1, SOX9, REV1, NID1, IFIT5, PDGFC, SPAG5, STAB1

Gene list: CD82
CD82 molecule. This metastasis suppressor gene product is a membrane glycoprotein that is a member of the transmembrane 4 superfamily. Expression of this gene has been shown to be downregulated in tumor progression of human cancers and can be activated by p53 through a consensus binding sequence in the promoter. Its expression and that of p53 are strongly correlated, and the loss of expression of these two proteins is associated with poor survival for prostate cancer patients. Two alternatively spliced transcript variants encoding distinct isoforms have been found for this gene. [provided by RefSeq, Jul 2008] (NCBI Entrez Gene Database, 3732)
Link: https://ncbi.nlm.nih.gov/gene/3732
